Organism: Mus musculus
Source: Enrichr library HDSigDB Mouse 2021
Set type: gene signatures collected for Huntington's disease research
Resource: https://www.hdinhd.org/

Genes (1397):
Aagab, Abcc1, Abcc5, Ablim1, Ablim2, Acsl1, Actn1, Actr1b, Acvr1c, Adamts4, Adamtsl4, Adat3, Adgra2, Adgrd1, Afap1l2, Aff4, Ago2, Ahsa1, Aig1, Ajuba, Akap13, Akap9, Alcam, Aldh18a1, Aldh7a1,
Alg11, Alpl, Amn1, Amotl2, Angpt2, Ank2, Ank3, Ankfy1, Ankrd28, Ankrd6, Anks1b, Anxa6, Ap3b1, Apba3, Aph1b, Api5, Aplp1, Aplp2, Arc, Arf4, Arfgef1, Arhgap12, Arhgap19, Arhgap20, Arhgap23,
Arhgap32, Arhgap5, Arhgdib, Arhgef12, Arhgef2, Arhgef26, Arhgef7, Arhgef9, Arih1, Arl14ep, Armc8, Armcx1, Armcx3, Armcx5, Arrdc4, Asah2, Asap1, Ascc3, Ash1l, Aspa, Aspn, Ass1, Atad2, Atf2, Atf3,
Atf4, Atf5, Atf6, Atf7ip, Atg12, Atic, Atp2c1, Atp8a1, Atp8b1, Atp8b2, Atr, Atrx, Atxn1, Atxn2, Atxn2l, Auts2, Azi2, Bag2, Bag3, Baiap2, Baz1b, Baz2b, Bbs4, Bbx, Bcar3,
Bcl11b, Bcl7b, Bclaf1, Bfar, Bfsp2, Birc6, Bmp2k, Bmpr1a, Bpgm, Braf, Brd4, Brd8, Brdt, Brwd1, Bsg, Bsn, Btg3, Btrc, Bub3, C1d, C2cd2l, C2cd5, Cabin1, Cacna1c, Cacnb1,
Cacng3, Cacybp, Cald1, Calhm6, Camk4, Camkmt, Camsap2, Cap1, Cap2, Cars2, Cask, Casp2, Cavin3, Cbfa2t3, Cbx6, Ccar1, Ccdc110, Ccdc117, Ccdc167, Ccdc91, Ccn1, Ccnc, Ccni, Ccp110, Ccr6,
Cct2, Cct3, Cct4, Cct5, Cct6a, Cct7, Cct8, Cd2ap, Cd4, Cd72, Cdadc1, Cdc23, Cdc42bpa, Cdc42ep4, Cdc73, Cdh20, Cdk12, Cdk17, Cdk20, Cdkn1b, Cdkn2b, Cdr2, Cdyl2, Cebpz, Cela1,
Celf2, Celf3, Celf5, Cenpk, Cenpp, Cep120, Cep57, Cep70, Cep83, Cep89, Cep97, Cept1, Cercam, Cflar, Chac1, Champ1, Chaserr, Chd2, Chd8, Chic2, Chn2, Chordc1, Chtop, Churc1, Cilk1,
Cinp, Clasp1, Clec14a, Clec2f, Clk4, Clmn, Clock, Clptm1, Clspn, Clu, Clvs1, Cnbp, Cnnm1, Cnpy4, Cnr1, Cntn2, Cobl, Cobll1, Cog6, Colgalt1, Commd10, Cops2, Cpd, Cpeb1, Cpox,
Cpped1, Cpsf6, Crcp, Creb1, Creb5, Crebbp, Crebzf, Crem, Crk, Crtc1, Cryab, Csf1r, Csf2ra, Csf3r, Csmd1, Csmd3, Cspp1, Csrnp3, Cstf1, Ctdnep1, Ctnna3, Ctnnd1, Ctr9, Ctsb, Cul2,
Cul3, Cul5, Cwc15, Cwc22rt1, Cwf19l2, Cxadr, Cxcl11, Cybc1, Cyp2s1, Cyria, Cys1, Dazap1, Dcaf17, Dcbld2, Dcc, Dclk1, Dclk3, Dcph1, Dctn4, Ddhd2, Ddi2, Ddias, Ddit3, Ddx3y, Ddx59,
Dedd2, Dennd5b, Derl1, Dgkb, Dgkh, Dgki, Dhx36, Dimt1, Dio2, Dkk3, Dlg2, Dlgap2, Dlgap4, Dmd, Dnaja1, Dnaja4, Dnajb1, Dnajb12, Dnajb2, Dnajb4, Dnajc1, Dnajc13, Dnajc27, Dnajc5, Dnal1,
Dnm1l, Dnm3, Dock10, Dock3, Dock4, Dock7, Dph7, Dpysl2, Dscc1, Dst, Dtna, Dtwd2, Dusp16, Dusp3, Dusp8, Dvl2, Dzip3, E2f3, Eaf1, Ears2, Ebf1, Ecpas, Edn1, Ednrb, Edrf1,
Efcab14, Efnb3, Ehbp1l1, Eif2s1, Eif2s2, Eif3a, Eif3c, Eif4e, Eif4g1, Eif5, Elapor1, Elk3, Elmo1, Elmod1, Elovl5, Eml5, Emp2, Eng, Enpp1, Enpp4, Enpp6, Eny2, Ep400, Epb41l1, Epb41l3,
Epha4, Epn2, Eps15, Ercc6l2, Erg, Ermn, Ero1a, Esd, Esyt2, Etnk1, Etv5, Evi2a, Exosc10, Exosc2, Extl1, Eya1, Fam120b, Fam135a, Fam13b, Fam13c, Fam168a, Fam193a, Fam219a, Fam76a, Fbxl12,
Fbxo11, Fbxo32, Fbxw2, Fgf13, Fgfbp1, Fgfr1, Fgfr1op2, Fgfr2, Filip1l, Fjx1, Fkbp4, Flnb, Flt1, Fmn2, Fnbp1, Fnbp1l, Fndc3a, Fndc3b, Foxg1, Foxp1, Foxp2, Foxq1, Frmd4b, Fst, Fubp1,
Fxr1, Fyn, Fzd5, G0s2, Gab1, Gabpb2, Gabrb3, Gadd45a, Gadd45b, Gadd45g, Galnt1, Galnt13, Gas1, Gas5, Gas7, Gast, Gatad2b, Gbf1, Gbp2b, Gca, Gcc2, Gclc, Gcnt2, Gdap1, Gem,
Gigyf2, Gjb1, Gjb2, Gjc3, Gk5, Gm5414, Gmeb1, Gna12, Gnal, Gnas, Gnb5, Gng11, Gng5, Gnl2, Golga1, Golm2, Gorab, Gpalpp1, Gpatch8, Gpbp1, Gphn, Gpr137b, Gpr183, Gpr37, Gprasp1,
Gprasp2, Gprc5b, Gprin3, Gps2, Grb10, Gria4, Grik2, Grin2a, Gripap1, Gtf2f2, Gtf2h2, Gtf2ird1, Gucy1b1, Gusb, Hace1, Haus2, Hax1, Hcfc1, Hdac4, Heatr5a, Heatr6, Heca, Herc4, Hexim1, Hey2,
Hhex, Hif1a, Hipk2, Hira, Hltf, Hmbox1, Hmg20a, Hmgb2, Hmgn1, Hnrnpa2b1, Hnrnpdl, Hnrnpk, Hnrnpl, Hnrnpm, Hnrnpr, Hnrnpu, Homer1, Hoxd4, Hs3st5, Hsp90aa1, Hsp90ab1, Hspa1a, Hspa1b, Hspa4, Hspa4l,
Hspa8, Hspa9, Hspb1, Hspd1, Hspe1-rs1, Hsph1, Huwe1, Id3, Ier5, Ifrd1, Ift70a2, Il17rc, Il34, Ilf2, Immt, Impact, Ino80, Ino80c, Inpp5f, Ints2, Ip6k2, Ipo9, Irf2bpl, Irf4, Irf9,
Itgb3bp, Itsn1, Ivns1abp, Jade1, Jag1, Jmjd6, Jmy, Jun, Jund, Kansl1, Kat2b, Katnip, Kazn, Kcnb1, Kcnh1, Kcnq1ot1, Kcnq2, Kcns2, Kctd1, Kctd18, Kdm3b, Kdm5a, Kdm5c, Kdm8, Kif13b,
Kif1b, Kif2a, Kif5a, Kif5b, Kif5c, Klf12, Klf3, Klf7, Klhl4, Kmt2e, Kmt5b, Kpnb1, Lamp3, Lap3, Layn, Lcp1, Ldb2, Ldlrad3, Leprotl1, Lgals9, Lhfpl2, Lima1, Lims1, Lin28b, Lin9,
Lman2l, Lmo2, Lpar1, Lpar4, Lpar6, Lpcat4, Lpgat1, Lpin2, Lrp6, Lrrc4b, Lrrc4c, Lrrc8d, Lrrk1, Lrrtm2, Lsm2, Ltbp3, Lyrm2, Lztfl1, Macf1, Maco1, Magi3, Magoh, Mak, Malat1, Maoa,
Map2, Map2k7, Map3k2, Map3k7, Mapk1ip1l, Mapre2, Mapt, Mark1, Mat2a, Matr3, Mbd5, Mbd6, Mbnl2, Mboat1, Mboat7, Mbp, Mcam, Mcm7, Mcu, Med1, Med14, Med21, Med24, Mef2d, Meg3,
Megf9, Mest, Mettl1, Mettl16, Mettl25, Mfap3l, Micall1, Micu1, Mid1ip1, Miga1, Mipol1, Mir100hg, Mir22hg, Mkrn1, Mlf2, Mmgt1, Mmp16, Mns1, Mob3b, Mobp, Morc4, Morf4l2, Mpdz, Mpg, Mplkipl1,
Mpp2, Mpped2, Mpzl3, Mrfap1, Mrpl16, Mrps15, Mrps28, Mrps6, Msi2, Msmo1, Mtap, Mtbp, Mtch1, Mtcl2, Mtdh, Mthfd2, Mthfr, Mvb12b, Mxd1, Mybbp1a, Myct1, Myef2l, Myt1l, Naa16, Naa50,
Nap1l1, Nav2, Nbeal1, Nbr1, Ncam1, Ncbp2, Ncdn, Nceh1, Ncoa2, Ncor1, Ncor2, Ndel1, Ndfip2, Ndrg1, Neat1, Nebl, Necab1, Necap2, Nedd4, Nedd4l, Nek2, Nell2, Neto2, Nfat5, Nfia,
Nfic, Nfkbid, Nfya, Ngrn, Nhlrc1, Nhlrc3, Nhsl2, Nipal3, Nkd1, Nkx2-2, Nmrk2, Nmt2, Nnat, Noct, Nol4, Nol7, Npas2, Npc1, Npm1, Nr2c1, Nr2c2, Nr2e1, Nr3c1, Nrf1, Nrxn3,
Nsmce1, Nsmf, Nsun6, Ntmt1, Ntrk2, Ntrk3, Nub1, Nucb1, Nucb2, Nucks1, Nucleolin, Nudc, Nudt15, Numb, Nup98, Ociad2, Odf2l, Oga, Ogt, Olig2, Opa1, Opa3, Opalin, Orc4, Ormdl3,
Osbpl6, Otud5, Otud7a, P4ha1, P4ha2, Pacs2, Pafah1b1, Paip2b, Palld, Pank2, Papola, Paqr3, Pard3, Parm1, Parp11, Parp3, Pax6, Pbx1, Pbx4, Pcbp1, Pcdh7, Pcdhga1, Pcdhga10, Pcdhga11, Pcdhga12,
Pcdhga2, Pcdhga3, Pcdhga4, Pcdhga5, Pcdhga6, Pcdhga7, Pcdhga8, Pcdhga9, Pcdhgb1, Pcdhgb2, Pcdhgb4, Pcdhgb5, Pcdhgb6, Pcdhgb7, Pcdhgc3, Pcdhgc4, Pcdhgc5, Pcgf1, Pcgf5, Pcm1, Pde10a, Pde4b, Pde4dip, Pde7b, Pde8a,
Pdlim3, Pdlim5, Pdp1, Pdrg1, Pds5b, Pdzd11, Peak1, Pef1, Peg3, Peli1, Pex1, Pex12, Pex19, Pfkp, Pgap1, Pgm3, Phf12, Phf3, Phlda1, Phyhipl, Pi4k2b, Pias1, Pibf1, Piga, Pigo,
Pigt, Pik3ip1, Pip4k2a, Pip4p2, Pir, Pitpnb, Pja1, Pknox1, Plaa, Plcb1, Plcxd1, Plekha5, Plekhh1, Plekhm3, Plin2, Pllp, Plod1, Plppr5, Plscr4, Plxdc2, Plxnc1, Pmm2, Pnisr, Pnma1, Pnn,
Pnrc1, Polr1f, Polr3f, Popdc3, Por, Pou2f1, Pou3f2, Ppid, Ppil4, Ppm1a, Ppm1b, Ppp1r11, Ppp1r12b, Ppp1r15a, Ppp1r1b, Ppp1r8, Ppp1r9a, Ppp2r1a, Ppp4r3b, Ppp6r1, Pradc1, Prdm2, Prdm5, Prepl, Prex2,
Prickle1, Prkab2, Prkacb, Prkag2, Prkce, Prkci, Prkd3, Prkx, Prox1, Prpf18, Prpf38b, Prpf39, Prpf40a, Prpf6, Prr12, Prrc2b, Prrc2c, Prrx1, Prune2, Psen1, Psip1, Psma1, Psmb7, Psmc1, Psmc2,
Psmc6, Psmd10, Psmd11, Psmd6, Psmd7, Psmf1, Pspc1, Psph, Ptar1, Ptbp1, Pten, Ptges3, Ptgr2, Ptp4a1, Ptpn5, Ptprd, Ptpro, Pum1, Pum2, Pus10, Pvt1, Pwwp2a, Pwwp3b, Pyroxd1, Qdpr,
R3hdm1, R3hdm4, Rab11fip2, Rab39b, Rab43, Rab4a, Rab5a, Rab6b, Rab7b, Rabgap1l, Rabggtb, Rac1, Rad23a, Rad23b, Rad51c, Rad54b, Rai1, Ralgapa1, Ralgapb, Rap1a, Rapgef6, Rarb, Rasgef1a, Rasgef1b, Rasgrp1,
Rasgrp3, Rassf8, Rb1cc1, Rbbp6, Rbis, Rbm25, Rbm26, Rbm39, Rbm42, Rbm5, Rbm6, Rbm8a2, Rbms3, Rbsn, Rc3h2, Rcbtb2, Rcc2, Rce1, Rdh12, Rdx, Reep2, Relch, Reln, Rev3l, Rfc3,
Rfesd, Rfng, Rfx2, Rfx4, Rgs12, Rgs20, Rgs7bp, Rhbdd2, Rhobtb3, Rictor, Rif1, Rimklb, Riok2, Rmc1, Rnf10, Rnf122, Rnf144a, Rnf150, Rnf167, Rnf220, Rnf6, Rock1, Rora, Rorb, Rpap3,
Rprd2, Rps6kb2, Rreb1, Rrn3, Rsl1d1, Rsrc2, Rsrp1, Rubcn, Rwdd3, Ryr3, S1pr1, Sall1, Samd5, Samd8, Sarnp, Sars2, Sash1, Sat1, Sbds, Scaf11, Scaf8, Scai, Scamp3, Scamp4, Scarb1,
Scg2, Scpep1, Scrn3, Scube3, Sdc2, Sdccag8, Sdhc, Sdr39u1, Sec63, Secisbp2, Secisbp2l, Sema6a, Senp7, Septin11, Septin4, Septin7, Serpinh1, Sesn2, Sesn3, Setd1a, Setd5, Sf1, Sf3a3, Sfmbt2, Sfpq,
Sfr1, Sgce, Sgip1, Sgsm1, Sh2d5, Sh3bp4, Sh3kbp1, Shb, Shisa9, Shq1, Sik3, Sike1, Simc1, Slc12a9, Slc14a1, Slc16a1, Slc16a6, Slc16a9, Slc19a2, Slc1a3, Slc1a4, Slc20a1, Slc25a3, Slc25a32, Slc25a33,
Slc25a38, Slc25a42, Slc25a51, Slc29a3, Slc2a13, Slc30a1, Slc35c1, Slc35d1, Slc35f1, Slc38a1, Slc40a1, Slc43a2, Slc4a4, Slc5a3, Slc68a1, Slc6a6, Slc6a8, Slc7a1, Slc7a11, Slc7a14, Slc7a5, Slc8a3, Slco1c1, Slco2b1, Slit3,
Slk, Slmap, Slu7, Smap2, Smc1a, Smc6, Smco3, Smg1, Smg6, Smg7, Smim10l1, Smn1, Smpdl3b, Snhg5, Snrnp200, Snrnp48, Snrpd3, Snrpn, Snurf, Snx13, Snx3, Snx30, Snx6, Soat1, Son,
Sorbs1, Sorcs1, Sorcs2, Sos1, Sox10, Sox2, Sox21, Sox9, Spata1, Specc1, Sphk2, Spin1, Spopl, Sppl2a, Spred1, Spring1, Sptbn1, Sptbn4, Sqstm1, Srcap, Srek1, Srsf1, Srsf10, Srsf11, Srsf6,
Srxn1, Ssbp3, Ssr3, St13, St18, St8sia2, St8sia3, Stag2, Stam, Stam2, Stambp, Stat6, Stim2, Stip1, Stk17b, Stk3, Stk4, Stmn4, Stox1, Stox2, Strada, Strbp, Stt3a, Stxbp1, Suco,
Susd5, Swt1, Syncrip, Syngr3, Synpo2, Syt4, Syt6, Syvn1, Tab2, Tacc1, Taf1, Taf10, Taf1b, Taf7, Tanc2, Taok3, Tardbp, Tbc1d20, Tbc1d23, Tbl1x, Tbrg1, Tbrg4, Tcaf1, Tcea1, Tcerg1,
Tcp1, Tecr, Tenm2, Tenm3, Tent5a, Tet1, Tex9, Tfpt, Tgfa, Thbs3, Them4, Thoc2l, Thrap3, Thsd7a, Tifa, Tigar, Tjp2, Tle5, Tlk2, Tll2, Tm4sf1, Tmcc3, Tmed10, Tmed5, Tmed8,
Tmeff2, Tmem100, Tmem106b, Tmem125, Tmem127, Tmem161b, Tmem17, Tmem278, Tmem33, Tmem35b, Tmem38a, Tmem41b, Tmem87b, Tmod1, Tmx1, Tmx3, Tmx4, Tnc, Tnfrsf19, Tnfsf9, Tnik, Tnks, Tnpo3, Tnrc18, Tnrc6a,
Tnrc6b, Tom1l1, Tomm40, Top2b, Tor1b, Tpm1, Tpm3, Tpp2, Tpr, Tprkb, Traf6, Trak1, Trak2, Trappc13, Trappc5, Trdmt1, Trib3, Trim17, Trim24, Trim59, Trim65, Trip11, Trip12, Trip4, Trmt13,
Trmt9b, Trub2, Tsc1, Tsc22d1, Tspan15, Tspan31, Tspyl2, Ttc14, Ttc3, Ttc7b, Ttll11, Tut1, Txnrd1, Tyw2, Tyw5, Ubald1, Ubap2l, Ubb, Ubc, Ube2b, Ube2d1, Ube2d3, Ube2h, Ube2n, Ube3a,
Ube4a, Ubfd1, Ubqln1, Ubqln4, Ubr2, Ubtf, Ubxn2a, Ubxn4, Uchl1, Uck1, Ufd1, Umps, Unc13a, Unc13c, Unc5b, Unk, Unkl, Urm1, Usp14, Usp32, Usp33, Usp34, Usp40, Usp47, Usp7,
Usp9x, Uspl1, Utp11, Utrn, Uty, Vamp2, Vav3, Vcan, Vgf, Vipas39, Vldlr, Vma21, Vps13b, Vps33a, Vps50, Vps72, Vwa1, Wac, Washc4, Wdr33, Wdr36, Wdr37, Wdr48, Wipf1, Wipi1,
Wnk1, Wnt8b, Wtap, Wwtr1, Xaf1, Xiap, Xkr6, Xkr8, Xpnpep3, Xpo1, Xpo4, Xpo7, Xpr1, Xrn2, Ylpm1, Ypel2, Ythdc2, Ywhab, Ywhag, Ywhaz, Zbed3, Zbtb14, Zbtb20, Zbtb38, Zc3h14,
Zc3h15, Zcchc12, Zcchc7, Zdhhc14, Zdhhc3, Zeb2, Zer1, Zfand2a, Zfand3, Zfand5, Zfhx3, Zfp36l1, Zfp36l2, Zfp90, Zfr, Zfx, Zfyve1, Zkscan8, Zmym3, Zmym6, Zmynd11, Zwint

Set: Genes Up-Regulated In Influence Of Hsp90 Inhibitor On Expression In WT Mice GSE29681
Study: GSE29681
